Set: BE-33-IM71_10uM
Species: Homo sapiens
Database: Harmonizome dataset NIBR DRUG-seq U2OS MoA Box Gene Expression Profiles
Description: Dose=10uM, 1-Naphthalenecarboxamide, 6-[(2-amino-4-pyrimidinyl)oxy]-N-[4-fluoro-3-(trifluoromethyl)phenyl]-, VEGFR-2 (FLK-1/KDR) Inhibitors targeting KDR (Novartis, 16071550)
Link: https://pubchem.ncbi.nlm.nih.gov/compound/16071550
Set type: drug perturbation
Association: gene-drug perturbation associations by differential expression of gene following drug perturbation
Measurement: gene expression by RNA-seq

Increased expression (50):
- MT2A (metallothionein 2A)
- RPS18 (ribosomal protein S18)
- EIF4EBP1 (eukaryotic translation initiation factor 4E binding protein 1)
- UPP1 (uridine phosphorylase 1)
- ARF6 (ARF GTPase 6)
- MT1E (metallothionein 1E)
- OCIAD2 (OCIA domain containing 2)
- RAB1A (RAB1A, member RAS oncogene family)
- PSMA7 (proteasome 20S subunit alpha 7)
- MTHFD2 (methylenetetrahydrofolate dehydrogenase (NADP+ dependent) 2, methenyltetrahydrofolate cyclohydrolase)
- HMGA1 (high mobility group AT-hook 1)
- PTCD1 (pentatricopeptide repeat domain 1)
- NDUFAF8 (NADH:ubiquinone oxidoreductase complex assembly factor 8)
- ATF4 (activating transcription factor 4)
- LDHB (lactate dehydrogenase B)
- RPL31 (ribosomal protein L31)
- EIF3K (eukaryotic translation initiation factor 3 subunit K)
- HSPE1 (heat shock protein family E (Hsp10) member 1)
- BEX2 (brain expressed X-linked 2)
- MPP4 (MAGUK p55 scaffold protein 4)
- COTL1 (coactosin like F-actin binding protein 1)
- RPS3A (ribosomal protein S3A)
- CCND2 (cyclin D2)
- RAN (RAN, member RAS oncogene family)
- TPT1 (tumor protein, translationally-controlled 1)
- JTB (jumping translocation breakpoint)
- LGALS3BP (galectin 3 binding protein)
- PSMD2 (proteasome 26S subunit ubiquitin receptor, non-ATPase 2)
- MFSD2B (MFSD2 lysolipid transporter B, sphingolipid)
- SSR3 (signal sequence receptor subunit 3)
- PSMB3 (proteasome 20S subunit beta 3)
- GSTO1 (glutathione S-transferase omega 1)
- RPS7 (ribosomal protein S7)
- PFDN2 (prefoldin subunit 2)
- MYH16 (myosin heavy chain 16)
- ASB9 (ankyrin repeat and SOCS box containing 9)
- PCNA (proliferating cell nuclear antigen)
- SYTL3 (synaptotagmin like 3)
- IRAK1 (interleukin 1 receptor associated kinase 1)
- SHMT2 (serine hydroxymethyltransferase 2)
- NDUFB9 (NADH:ubiquinone oxidoreductase subunit B9)
- ATP5F1E (ATP synthase F1 subunit epsilon)
- NME1-NME2 (NME1-NME2 readthrough)
- BUD31 (BUD31 spliceosome associated protein)
- UQCRQ (ubiquinol-cytochrome c reductase complex III subunit VII)
- MTMR6 (myotubularin related protein 6)
- RPS8 (ribosomal protein S8)
- RPS24 (ribosomal protein S24)
- NDUFS5 (NADH:ubiquinone oxidoreductase subunit S5)
- CDKN3 (cyclin dependent kinase inhibitor 3)

Decreased expression (100):
KRT17, CRYAB, TNNI3, HSPB1, KRT81, CD70, CLU, TNNT1, TPM1, LOXL4, KRT75, CRABP2, MFAP2, MYL9, CLIC3, SSC4D, DHCR7, TAGLN, IER3, CLDN4, RRAS, PMEPA1, SELENOM, WNT11, PHPT1,
DNAJB2, TMSB4X, WNT6, FOXS1, ACTG1, PDLIM4, CAVIN1, LSR, DDAH2, C8orf82, ARF5, CCDC167, RARRES2, POTEF, GPX4, IDH2, SMIM29, HDLBP, SERPINH1, RNASEH2A, PDLIM7, FADS2, SLC12A7, COL1A1, CXCL14,
APLP1, UNC13D, C1QTNF12, GLS2, SCD, CERCAM, CALR, UBL4A, GABARAP, EMID1, RHOC, SLC25A1, CADM3, GSN, CENPM, GPNMB, PDXK, ALPP, MGMT, DYSF, MARCKSL1, PDLIM1, DDR1, VPS72, BIRC7,
TGFBI, CRIP2, KCTD14, NAA38, TK1, ANXA6, ABLIM1, MVD, SELENOW, CGB8, GPRC5A, COMMD4, AP1M2, CLCN7, NAGLU, PTP4A3, LMO1, ERG28, CKB, RBP1, GNB2, OS9, LAMTOR4, SIDT2, ZDHHC24
